# CPC006 NCIH2073 6H-emetine dihydrochloride hydrate (74)-0.63

Organism: Homo sapiens
Source: Enrichr library LINCS L1000 Chem Pert
Set type: genes differentially expressed after treatment with a drug or compound
Resource: https://clue.io/

Up-regulated or higher (109):
DCT, EZH2, AP2S1, CBX3, CACNG5, FGF5, APEH, CACNG4, HSF1, C1orf115, ACRV1, ARHGAP25, ANGPTL2, ARID5B, HEMK1, C6orf62, CD3G, CHD7, FNDC4, DKK3, CISD1, SESN1, PPP4C, RAD50, CAMK1G,
FRY, HS3ST1, ELAC2, TMCO1, FGA, XPO7, GJB1, CALU, CTRL, CA4, LY75, SMNDC1, AQP1, HOMER2, ATG12, HDAC6, CD244, CHI3L1, BPESC1, RAB3GAP2, ALDOC, C11orf71, BAP1, ABCF2, APBB1,
FAM149B1, SYK, LOC644450, MPC2, HKDC1, CLDN7, HERC6, SLC5A6, EPB41L1, CCND2, ATP5F1D, NFX1, CUL5, HCFC2, KIF5C, HNF4G, CCDC6, G3BP1, CHD8, ATP2C1, CARMIL1, SH3BP5, GALNS, CCR9, BLVRB,
AURKA, ALDH7A1, TCERG1, ARHGAP28, NALF1, CEP85, ASIC2, CERS4, CCDC59, KIF2C, XBP1, CYP3A7, ACTL8, PRCP, PPIL2, BRAP, NABP1, FGD1, NUSAP1, TAF1A, BEND5, ANKRD17, GPR22, KCTD5, CUL4B,
UBQLN2, CSN1S1, HCG4B, PSIP1, BIN1, LDLRAD4, EDEM3, IPO4, DSN1

Down-regulated or lower (90):
AAK1, ABCE1, ACAD8, ACSL5, ADCK2, ADH5, ADRA1A, ANAPC5, ANGEL2, APRT, ATP8B2, BBIP1, BBS4, C5, CAPN6, CASP7, CCL5, CDC42EP1, CDC6, CENPC, CEP97, CHD5, CHMP7, CLASP2, CLOCK,
COLGALT2, COPB2, CORO1A, CRTC3, CRY2, CTNNA1, CYLD, DCPH1, DICER1, DKC1, DKFZP434A062, DNAJB1, EHMT1, ELP4, EML3, ESR1, FBXO24, FGFR3, FKBP1A, FLAD1, FRS2, GDI2, H2BC8, HFE, HMBS,
HSPA13, HSPH1, IGHM, IL13RA1, IL16, KCNJ12, KIF18B, KLHL20, KPNA6, KRT4, LIG3, LILRB3, LRTM1, MAPKAPK5-AS1, MELK, MPP3, MRM1, NPEPL1, NR0B1, OLFML2B, OSER1, PGGT1B, PIK3R3, PKLR, PPP2R5D,
PPWD1, PYY, RANBP3, RBM8A, REEP4, RFX1, RPA1, RREB1, SPINK2, TADA3, TANK, TAPBPL, TRIB3, TRIM2, ZNF586
